# CPC008 A375 6H-mls-0437633.0003-10.0

Organism: Homo sapiens
Source: Enrichr library LINCS L1000 Chem Pert
Set type: genes differentially expressed after treatment with a drug or compound
Resource: https://clue.io/

Up-regulated or higher (28):
- ASGR2 (asialoglycoprotein receptor 2)
- ECHDC1 (ethylmalonyl-CoA decarboxylase 1)
- IFNA2 (interferon alpha 2)
- MVB12B (multivesicular body subunit 12B)
- EID1 (EP300 interacting inhibitor of differentiation 1)
- AURKA (aurora kinase A)
- DUSP7 (dual specificity phosphatase 7)
- LILRB3 (leukocyte immunoglobulin like receptor B3)
- CNGB1 (cyclic nucleotide gated channel subunit beta 1)
- PGRMC1 (progesterone receptor membrane component 1)
- CUL9 (cullin 9)
- PHC1 (polyhomeotic homolog 1)
- CDKN2A (cyclin dependent kinase inhibitor 2A)
- CLCNKB (chloride voltage-gated channel Kb)
- C6orf62 (chromosome 6 open reading frame 62)
- PRPF18 (pre-mRNA processing factor 18)
- OR7C1 (olfactory receptor family 7 subfamily C member 1)
- KCND3 (potassium voltage-gated channel subfamily D member 3)
- ADCYAP1 (adenylate cyclase activating polypeptide 1)
- GNAS (GNAS complex locus)
- ATP6V0C (ATPase H+ transporting V0 subunit c)
- IGF2R (insulin like growth factor 2 receptor)
- C11orf71 (chromosome 11 open reading frame 71)
- SNX6 (sorting nexin 6)
- DYNC1LI2 (dynein cytoplasmic 1 light intermediate chain 2)
- CAMSAP1 (calmodulin regulated spectrin associated protein 1)
- ATP2B2 (ATPase plasma membrane Ca2+ transporting 2)
- ATP5F1E (ATP synthase F1 subunit epsilon)

Down-regulated or lower (19):
AFF1, AMDHD2, APPBP2, ATG3, ATP5MJ, ATP6V0E1, BAZ2A, BTBD7, CLDN7, CUL4B, CYP2J2, DR1, DTNA, EPHX2, GATA1, GOSR1, HAVCR1, PCMT1, TLCD3A
